Organism: Homo sapiens
Source: CM4AI KOLF21J CRISPRi Gene Perturbation Atlas, Harmonizome

Up-regulated genes (240):
ABLIM3, ACOT12, ACP6, ACTL10, ADGB, ADGRG1, ADRB3, AGO2, AKAP7, AKR1B1, AKR7A3, AMN, ANXA8, AP3B1, APBB1IP, ART1, ASAP1, BHLHA15, BSDC1, C18orf63, C2orf66, CAPN9, CCDC170, CD8B2, CDH17,
CDH22, CEP170, CEP63, CHCT1, CHRND, CHST2, CMPK2, COL12A1, COX11, CPM, CRHBP, CRIPTO, CSNK2A3, CTF1, CTXND1, CXCL1, CYP27B1, DGCR8, DNAAF6, DRC1, DYNLRB2, DZIP3, EBF3, EFCAB11, EGR3,
EIF3CL, ELFN2, ELMOD1, ELOA2, EMCN, EPHX4, EPPIN, ERICH6, ERVW-1, ETV2, FAH, FAM25G, FAM81B, FAM91A1, FBXO39, FBXO40, FFAR4, FGF21, FGF23, FGR, FMR1NB, FNDC9, FOXN3, FOXN4, FREM3,
FYB1, GALNT14, GARS1, GC, GDA, GHRH, GJA3, GJB3, GLTP, GLYATL1B, GNRHR, GP1BB, GPR101, GPR151, GPR179, GPR20, GPR35, GRAPL, GSDMA, GSG1L, GUCA1C, H2AC19, H2BC13, H3C13, HMGCS2,
HRG, HUS1, IGIP, IGSF6, IL22RA1, IL40, KCNJ9, KIF2B, KLHDC8A, KRT17, LGR5, LMO1, LOXL4, LRRC25, LRRN4CL, MAJIN, MAP3K19, MAPK8IP2, MED16, MFAP5, MIA, MICA, MND1, MORN5, MRC1,
MT1A, MYOCOS, NDP, NDUFA12, NHERF2, NMD3, NPAP1, NPIPA8, NSG2, NWD2, OAS1, OAZ3, OLIG2, OOSP3, OPRK1, OR14A2, OR51B5, OR52N2, OTOA, OXT, PADI1, PAX3, PDZD9, PEAR1, PGAM1,
PGBD2, PLEKHG7, PLEKHH3, PLEKHS1, PLGLB1, PLK4, POMK, POTEI, PPP1R14C, PRELP, PRR29, PTCD1, QARS1, QDPR, RAB17, RAB7B, RASSF6, RBBP8NL, RBM20, RERGL, RETNLB, RHAG, RSAD2, RSPO1, SAMD15,
SGCG, SGF29, SH2D1B, SIM1, SLC17A2, SLC38A7, SLC5A9, SLC6A17, SLC6A3, SMOC1, SNRPA1, SOAT2, SOX18, SP7, SPAG8, SPATA31G1, SPATS1, SPDYE9, SPINK13, SPRR2A, SRD5A1, SRGN, TADA3, TBC1D10C, TBCEL,
TCAP, TDRD10, TDRD9, TEKT1, TESPA1, TEX101, TMEM176B, TMEM278, TMPRSS2, TNFRSF11A, TNFSF13, TNFSF15, TNIK, TPST2, TSPAN32, TTBK2, TTC13, TTC27, UGT1A8, UPF2, USP50, VSTM2A, VTCN1, WDR64, WEE2,
WFDC8, WNT9B, WT1, XCR1, ZBED6, ZC2HC1B, ZCCHC12, ZFP57, ZNF132, ZNF423, ZNF575, ZNF664, ZNF831, ZNF843, ZPLD1

Silenced gene: USP35
